Gene set: HIST1H2AG
Species: Homo sapiens
Database: Enrichr library LINCS L1000 CRISPR KO Consensus Sigs
Set type: genes differentially expressed after knockdown, knockout, mutation or overexpression of the named gene
Resource: https://maayanlab.cloud/sigcom-lincs/#/Download

Up-regulated or higher (249):
A2M, ACE2, ACOT7, ACTG2, ADAM19, ADAMDEC1, ADCY3, ADGRG2, ADO, AGRN, AKR1B10, ANPEP, ANXA6, APOA1, ATP10B, ATP6V1D, AURKB, B4GAT1, BCHE, BHLHE40, BIRC5, BMI1, BST2, C1QB, C1R,
C7, CCL21, CCR10, CD320, CD53, CD93, CD99, CDC20, CDC42BPB, CDC45, CDCA3, CFH, CFTR, CHEK2, CHP2, CHRDL1, CLCA1, COL14A1, COL15A1, COL18A1, COL4A5, COL4A6, COL5A1, COL6A1, COL6A2,
CPS1, CPVL, CRIP1, CRISPLD2, CTSC, CTSH, CXCL14, CYP3A5, DCHS1, DEFA5, DEFA6, DES, DGLUCY, DHRS2, DLGAP5, DLK1, DLL3, DMD, DNAJA3, DNASE1L3, DPYSL3, ECH1, EEF1A2, EGR2, EIF1AY,
ELP1, ENPP2, ENTPD1, EPHB2, ESPL1, ETS2, FABP1, FABP6, FBXO11, FBXO21, FBXO5, FERMT1, FGF13, FOXF1, FRZB, FUT8, FXYD6, GAB2, GABRE, GAS1, GATM, GOLGA8A, GOLM1, GPR161, GSTM2,
HAT1, HDAC1, HEPH, HHEX, HLA-DPA1, HLA-DPB1, HLA-DRA, HMG20A, HMGB3, HNRNPA3, HOXB6, HOXB7, IARS2, IFI16, IGF1, IGF2BP3, IL13RA2, IL27RA, IMPA2, ITM2C, JCHAIN, JPT1, KANK2, KCTD14, KIF18B,
KIF1B, KIF20A, KIF23, KIF4A, KLHL23, KRT18, KRT20, KRT8, L1TD1, LAMA2, LAMA4, LAPTM4B, LEPROTL1, LGALS4, LIG1, LTBP4, MAGEA3, MAGEA6, MAGED1, MATN2, MDFIC, MEIS2, MEP1A, METRN, MFAP4,
MST1, MTMR11, MX2, MYH11, MYLK, MYO1D, NAAA, NAT1, NDN, NEFH, NEIL3, NELL2, NES, NID1, NR2F1, NSG1, OLFM4, PAN2, PBX1, PCGF2, PDGFD, PDGFRA, PFKM, PIP4K2B, PKP2,
PLA2G2A, PLAC8, PLAT, PLK1, PLN, PLSCR4, POF1B, POU2AF1, PPP2R5A, PRDX2, PTCH1, PTGDS, PTGER3, RAB20, RAB33A, RARRES2, RBP1, RGS5, RNPEP, RPS4Y1, RUVBL1, SAP30, SCML1, SDHD, SELENBP1,
SELENOP, SFRP1, SI, SLC16A5, SLC26A3, SLC37A4, SLIT2, SMTN, SORL1, SP3, SPARC, SPARCL1, SPC25, SPEN, SPINK1, SPON1, SST, STON1, STXBP2, SUB1, SUCLG2, SUPT16H, SVIL, SYNGR3, SYNM,
TBX3, TCF21, TFAP2C, THYN1, TMEM255A, TNS1, TNS3, TOP2A, TPM2, TSPAN4, TSPAN8, TXLNA, UBL4A, UGT2B17, VPS72, VWF, WASHC4, WFS1, WNT5A, WT1, XPO7, ZBTB18, ZCCHC24, ZNF217

Down-regulated or lower (243):
ABLIM1 ADIPOQ ADM ADRB2 AGTR1 AK1 AKR1C2 ALDH8A1 ALOX5AP AMPD3 ANGPT1 ANKRD11 ANXA1 ARAP2 ARHGAP22 ARHGEF2 ARL4C ARMCX3 ASAP2 ASNS ASS1 ATF3 ATP1B3 ATP6V1F ATP8B1
AVPI1 AZGP1 BASP1 BBX BPGM BRD2 BTG1 CA12 CADM1 CALB1 CARMIL1 CASP2 CBFA2T3 CD84 CEBPG CEMIP CHAC1 CHI3L1 CHP1 CITED2 CLDN8 CLEC5A CLIC3 COG7 CP
CRYAB CSRP2 CSTA CTSD CTTN CX3CR1 CXCL5 CXCL8 CYBA CYBB CYP17A1 CYP1B1 DDIT3 DEPP1 DEPTOR DKK1 DLX5 DNAJC2 DNMT3A DSP DUSP1 EFHD1 EHF EIF2S3 EIF5A
ELF5 EMX2 ENPP1 EPCAM ESRP1 EYA2 FABP5 FAM107A FBXW12 FGF1 FNDC3B FOS FST FTH1 FYB1 G0S2 GABRP GADD45A GALNT1 GAP43 GBE1 GLUL GNAS GPRC5A HAUS2
HDAC9 HEBP2 HSP90AA1 HSPA1A HSPA6 HSPB1 HTRA1 IER5 IFRD1 IKZF1 IL1RN INHBA INSM1 IPO13 JUNB KDM5A KLF5 KLF9 KLHL24 KRT19 KRT23 KRT7 KRTAP1-1 LARP6 LCN2
LEPR LOX LRRN3 LTF LXN LYN MAP7 MAP9 MICAL2 MMP7 MMP9 MT1M MYO1B NDRG1 NFAT5 NFATC3 NMRK1 NPIPB3 NRCAM NRIP3 NT5E NUAK1 NUDT9 NUPR1 OAT
OXR1 PCDH9 PERP PIK3C3 PLAAT3 PLIN1 PLK2 PLOD2 PLPPR4 POLR2J POLR2J2 POSTN PPBP PPP1R1A PRKAR2B PROM1 PSMD5 PTGS2 PTHLH PTK2B PTP4A1 PTPN7 PTX3 PXDC1 RAB14
RASGRP1 RBP4 RGS10 RGS17 RGS4 RIPK2 RND3 RNF141 S100A8 S100A9 SAT1 SCAF4 SCGB2A2 SCN3A SERPINA3 SERPINB2 SH3YL1 SIGLEC15 SIRPA SIX2 SLC17A5 SLC1A3 SLC2A10 SLC2A6 SLC35D1
SLC38A2 SLC5A6 SLC6A14 SLPI SMURF2 SOD2 SPINK2 SQSTM1 SRPK2 SRSF10 SSR3 STC2 SWAP70 TACSTD2 TARP TCF7L1 TF TFPI2 TGFA TIMM22 TIPARP TLK2 TNFRSF11B TPBG TPD52L1
TRAPPC6A TRIM29 TRPS1 TSC22D2 TSPO VAV3 VEGFA VTCN1 WASL WSB1 ZBTB38 ZIC1 ZNF160 ZNF331 ZNF43 ZNF611 ZNF721 ZNF91
